# AB-09-JN93_10uM

Organism: Homo sapiens
Source: Harmonizome dataset NIBR DRUG-seq U2OS MoA Box Gene Expression Profiles
Set type: drug perturbation
Association: gene-drug perturbation associations by differential expression of gene following drug perturbation
Measurement: gene expression by RNA-seq

Dose=10uM (Novartis)

Increased expression (3):
- RPL41 (ribosomal protein L41)
- NNMT (nicotinamide N-methyltransferase)
- VAPA (VAMP associated protein A)

Decreased expression (1):
- ALKBH5 (alkB homolog 5, RNA demethylase)
